# CPC020 A549 6H-perphenazine-10.0

Organism: Homo sapiens
Source: Enrichr library LINCS L1000 Chem Pert
Set type: genes differentially expressed after treatment with a drug or compound
Resource: https://clue.io/

Up-regulated or higher (70):
- IFNA2 (interferon alpha 2)
- BBS4 (Bardet-Biedl syndrome 4)
- TM9SF3 (transmembrane 9 superfamily member 3)
- ASPH (aspartate beta-hydroxylase)
- ADCY2 (adenylate cyclase 2)
- CC2D2B (coiled-coil and C2 domain containing 2B)
- ST3GAL6 (ST3 beta-galactoside alpha-2,3-sialyltransferase 6)
- ACKR4 (atypical chemokine receptor 4)
- MBNL1 (muscleblind like splicing regulator 1)
- ARHGAP28 (Rho GTPase activating protein 28)
- NR2F6 (nuclear receptor subfamily 2 group F member 6)
- AFF3 (ALF transcription elongation factor 3)
- NPY4R (neuropeptide Y receptor Y4)
- MNAT1 (MNAT1 component of CDK activating kinase)
- APOOL (apolipoprotein O like)
- TIMELESS (timeless circadian regulator)
- RARB (retinoic acid receptor beta)
- KLHL20 (kelch like family member 20)
- EN1 (engrailed homeobox 1)
- CASKIN2 (CASK interacting protein 2)
- GUCY1B2 (guanylate cyclase 1 soluble subunit beta 2 (pseudogene))
- CD81 (CD81 molecule)
- NPEPL1 (aminopeptidase like 1)
- C5 (complement C5)
- DDB1 (damage specific DNA binding protein 1)
- TSPAN6 (tetraspanin 6)
- ZDHHC6 (zDHHC palmitoyltransferase 6)
- AFG3L2 (AFG3 like matrix AAA peptidase subunit 2)
- NPBWR2 (neuropeptides B and W receptor 2)
- GUF1 (GTP binding elongation factor GUF1)
- CD33 (CD33 molecule)
- ERBB3 (erb-b2 receptor tyrosine kinase 3)
- CDH2 (cadherin 2)
- HUS1 (HUS1 checkpoint clamp component)
- CDK19 (cyclin dependent kinase 19)
- CEP68 (centrosomal protein 68)
- SOX11 (SRY-box transcription factor 11)
- NOTCH1 (notch receptor 1)
- NPC1 (NPC intracellular cholesterol transporter 1)
- CCHCR1 (coiled-coil alpha-helical rod protein 1)
- CA12 (carbonic anhydrase 12)
- CLCN7 (Cl-/H+ antiporter 7)
- NOP16 (NOP16 nucleolar protein)
- PPP1R14B (protein phosphatase 1 regulatory inhibitor subunit 14B)
- CLU (clusterin)
- GRM8 (glutamate metabotropic receptor 8)
- PNLIPRP2 (pancreatic lipase related protein 2 (gene/pseudogene))
- WSB2 (WD repeat and SOCS box containing 2)
- ANK1 (ankyrin 1)
- GUCY1B1 (guanylate cyclase 1 soluble subunit beta 1)
- DCAF17 (DDB1 and CUL4 associated factor 17)
- AASS (aminoadipate-semialdehyde synthase)
- ACOX1 (acyl-CoA oxidase 1)
- NABP1 (nucleic acid binding protein 1)
- MIA2 (MIA SH3 domain ER export factor 2)
- TAX1BP1 (Tax1 binding protein 1)
- ALDH3A1 (aldehyde dehydrogenase 3 family member A1)
- CLN3 (CLN3 lysosomal/endosomal transmembrane protein, battenin)
- BMP8B (bone morphogenetic protein 8b)
- CCDC25 (coiled-coil domain containing 25)
- ANKRD12 (ankyrin repeat domain 12)
- CALU (calumenin)
- CHRDL1 (chordin like 1)
- PMPCA (peptidase, mitochondrial processing subunit alpha)
- ALPK1 (alpha kinase 1)
- FSD1 (fibronectin type III and SPRY domain containing 1)
- DYRK2 (dual specificity tyrosine phosphorylation regulated kinase 2)
- DEFB1 (defensin beta 1)
- ITGB3 (integrin subunit beta 3)
- PMAIP1 (phorbol-12-myristate-13-acetate-induced protein 1)

Down-regulated or lower (43):
- AIMP2 (aminoacyl tRNA synthetase complex interacting multifunctional protein 2)
- PRDX6 (peroxiredoxin 6)
- DHDDS (dehydrodolichyl diphosphate synthase subunit)
- APOA1 (apolipoprotein A1)
- TCEA2 (transcription elongation factor A2)
- ARMH3 (armadillo like helical domain containing 3)
- PCBD1 (pterin-4 alpha-carbinolamine dehydratase 1)
- ZNF821 (zinc finger protein 821)
- DOCK6 (dedicator of cytokinesis 6)
- GP2 (glycoprotein 2)
- ELOVL6 (ELOVL fatty acid elongase 6)
- ZNF232 (zinc finger protein 232)
- FANCC (FA complementation group C)
- HLA-DRA (major histocompatibility complex, class II, DR alpha)
- CNOT4 (CCR4-NOT transcription complex subunit 4)
- IMPG1 (interphotoreceptor matrix proteoglycan 1)
- FBXO9 (F-box protein 9)
- CBX8 (chromobox 8)
- GYG2 (glycogenin 2)
- HNRNPL (heterogeneous nuclear ribonucleoprotein L)
- CYP2C9 (cytochrome P450 family 2 subfamily C member 9)
- HAVCR1 (hepatitis A virus cellular receptor 1)
- IL1R1 (interleukin 1 receptor type 1)
- LHFPL6 (LHFPL tetraspan subfamily member 6)
- EDAR (ectodysplasin A receptor)
- BRD3OS (BRD3 opposite strand)
- CRYZ (crystallin zeta)
- FLNA (filamin A)
- SUB1 (SUB1 regulator of transcription)
- DTNA (dystrobrevin alpha)
- ATP5PO (ATP synthase peripheral stalk subunit OSCP)
- ITGB2 (integrin subunit beta 2)
- IGF2R (insulin like growth factor 2 receptor)
- BCAR3 (BCAR3 adaptor protein, NSP family member)
- ATP4B (ATPase H+/K+ transporting subunit beta)
- NR3C1 (nuclear receptor subfamily 3 group C member 1)
- ZNF83 (zinc finger protein 83)
- MAP3K4 (mitogen-activated protein kinase kinase kinase 4)
- IFT81 (intraflagellar transport 81)
- DPH5 (diphthamide biosynthesis 5)
- LDB3 (LIM domain binding 3)
- NOSIP (nitric oxide synthase interacting protein)
- PPP1R7 (protein phosphatase 1 regulatory subunit 7)
